# CRCGN014_HEPG2_3H:H17

Organism: Homo sapiens
Source: Harmonizome dataset Carcinogenome Chemical Perturbation Carcinogenicity Signatures
Set type: small molecule perturbation
Association: gene-small molecule perturbation associations by differential expression of gene following small molecule perturbation
Measurement: gene expression by L1000 assay

benzoic acid, sodium 40.2 um perturbation at 3 h in HEPG2 (Carcinogenome)

Increased expression (24):
- CBR3 (carbonyl reductase 3)
- AMDHD2 (amidohydrolase domain containing 2)
- GPER1 (G protein-coupled estrogen receptor 1)
- IKBKE (inhibitor of nuclear factor kappa B kinase subunit epsilon)
- GSTZ1 (glutathione S-transferase zeta 1)
- PNKP (polynucleotide kinase 3'-phosphatase)
- GAA (alpha glucosidase)
- VGLL4 (vestigial like family member 4)
- PSMB8 (proteasome 20S subunit beta 8)
- COPS7A (COP9 signalosome subunit 7A)
- EPHA3 (EPH receptor A3)
- E2F2 (E2F transcription factor 2)
- PPARG (peroxisome proliferator activated receptor gamma)
- SAA2 (serum amyloid A2)
- NUDT9 (nudix hydrolase 9)
- MAGEC2 (MAGE family member C2)
- EYA1 (EYA transcriptional coactivator and phosphatase 1)
- AXIN1 (axin 1)
- PHKA1 (phosphorylase kinase regulatory subunit alpha 1)
- DIPK1A (divergent protein kinase domain 1A)
- SIX2 (SIX homeobox 2)
- RGS9BP (regulator of G protein signaling 9 binding protein)
- TPK1 (thiamin pyrophosphokinase 1)
- POLE2 (DNA polymerase epsilon 2, accessory subunit)

Decreased expression (29):
PCNA, UGDH, TARBP1, IARS2, CNDP2, KDM3A, LDHD, OXA1L, NUP85, TUBB6, CCNB2, CDR2L, CHMP4B, ZNF586, PSME2, YME1L1, CDKN1B, WASHC4, DNM1L, ZMIZ1, LLGL2, HMG20B, MRPS7, PCCB, GNAS,
SIN3B, KCTD2, MAPK13, F3
